Organism: Mus musculus
Source: Enrichr library HDSigDB Mouse 2021
Set type: gene signatures collected for Huntington's disease research
Resource: https://www.hdinhd.org/

Genes (975):
Smc4, Slc6a1, Rab3ip, Ppp2r3a, Caskin2, Pak3, Mns1, Myrf, Mmp2, Gm2a, Rad18, Rftn2, Mmp17, Sox5, Col4a5, Gng12, Myo16, Tmem64, Slc25a29, Vxn, Pxdc1, Fabp7, Sqle, S100a6, P2rx7,
Neil3, Inhbb, St8sia1, Prrx1, Kcna6, Cspg5, Tmem196, Rbm11, Tmem176a, Hap1, Rnf43, Tmem132e, Plppr5, Septin8, Fa2h, Nova1, Lrrk2, Gjc3, Tspan2, C1ql3, Cd302, Sez6l, Cav1, Eef1a2, Pomt1,
St7, Fam184a, Rgs9, Elavl4, Lpo, Fign, Adam12, Fam180a, Mpzl1, Igfbp3, Kif20b, Jam2, Pde1c, Plekha2, Cmtr2, Has2, Wdhd1, C3ar1, Vtn, Pbk, Hells, Shisa7, Adamts6, Kcna1, Cxxc4,
Rragb, Sox8, Nudt10, Tceal3, Enpp2, Adam22, Six4, Dpyd, Gdap1, Mgat5b, Gsap, Cthrc1, Slc35f1, Phactr3, Cspg4, Rnd2, Knstrn, Prc1, Mmp15, Tbc1d32, Sox3, Dscaml1, Inava, Tmem132c, Scn3a,
Phlpp1, Pcmtd2, Col24a1, Krt2, Phf6, Cp, Brinp1, Kcnk2, Lama1, Nlgn2, Trim7, Tmem45a, Grik3, Hdx, Kcnh5, Dzip1, Fancl, Cntn6, Gpm6b, Stmn4, S100a16, Ston1, Gas1, Tanc1, Neu4,
Ncan, Birc5, Cenpv, Zfpm2, Dtna, Gsx1, Slc16a12, Nlgn1, Rhcg, Pdzd2, Rev3l, Slc25a27, Cdh11, Dpp10, Dennd2a, Dcn, Olig1, Slc45a1, Fam111a, Lpcat2, Col6a2, Gpc6, Col6a3, Rgs1, Necab2,
Lypd1, Hr, Tspan6, Pdgfra, Bicd1, Il1rap, Gpr37l1, Colec12, Tnpo1, Mfsd8, Dtl, Ncam1, Slc1a1, Tub, Grik1, Ascl1, Ppp4r4, Ogn, Gpr85, Sall3, Flrt3, Ptprt, C1ql1, Atp1a2, Lmcd1,
Pls1, Astn2, Lrrtm3, Rnf144a, Tmod1, Inka2, Slit2, Wipf1, Aurka, Scg3, Enah, Bub1b, Spc25, Mcm3, Shd, Tro, Rbbp9, Zfp41, Epdr1, Klhl5, Sema3d, Scrg1, Chst5, Ptgds, Pcolce,
Dll1, Asic1, Bcat1, Lad1, Foxm1, Thsd7a, Lmo3, Fam171b, Csmd3, Rasa3, Rimklb, Reps2, Smarca1, Extl1, Kcnq2, Gfra1, Ankrd28, Rap1gap2, Adam23, Zdhhc2, Slc44a5, Rab31, Zwilch, Sulf1, Mc4r,
Vstm5, Klhl32, Col18a1, Gpr17, Plekhb1, Grik2, Cacna1a, Itgav, Gsg1l, Brms1l, Tmem35a, Sulf2, Prune2, Fam169a, Slc7a3, Prkar2b, Lrp1b, Tril, Fmn2, Tmem179, Per2, Cnp, Skp2, Rmdn2, Nf1,
Pabpc5, Trib2, Lrrc4c, Pus7l, Extl2, Marcks, Susd5, Zdhhc22, Tpst1, Srgap1, Shisa2, Nuf2, Gopc, Lamc3, Tceal5, Ppp1r14c, Atad5, Lbp, Armcx4, Aff2, Hecw1, Nfya, Zeb1, Sprn, Pou3f2,
Emb, Slain1, Chst15, Xkr4, Rlbp1, Sowaha, Slc2a12, Cftr, Phlda1, Brinp3, Matn4, Pcdh7, Dock3, Rragd, Mc5r, Cdc14a, Podn, Bmper, Adora1, Mcm5, Adcy1, Dusp15, Igf2, Tshz3, Gpd1,
Pold1, Adarb2, Dipk1c, Bub1, Thsd7b, C1qtnf2, Arhgef39, Me1, Edil3, Rfx4, Zc4h2, Ptpre, Lmtk2, Slc8a3, Galnt3, Abca6, Ednrb, Nav1, Sh3bp4, Mcf2, Ninj2, Lrrc4b, Pcdha9, Epn2, Fzd9,
Gria4, Pcdhgb1, Masp1, Blm, Csmd2, Dmrta1, Dct, Pcdhgc3, Kif3a, Prkcq, Lims2, Chrna4, Fbln7, Tenm1, Rad51, Rtkn2, Unc80, Khdrbs2, Cacna1c, Cpxm1, Abhd2, Sorcs1, Fbn2, B3gnt5, Krt1,
Slc18b1, Kazn, Stim2, Pcsk6, Ptn, Susd4, Cdo1, Vat1l, Plk1, Plxnb3, Tedc1, Ptprd, F3, Zik1, Gng3, Rcn3, Ifit2, Col4a6, Asic4, Ppa2, Clgn, Dcaf12l2, Agap1, Cdh13, Tdrkh,
Zfhx4, Cercam, Pcdh17, Kcnt2, Usp24, Ntrk2, Ube3b, Ercc6l2, Stk32a, Mmp16, Gatm, Jam3, Ebf4, Shisa6, Panx1, Emp1, Clmp, Mtss2, Bex1, Tnfrsf11b, Ephb3, Sapcd2, Pcdhb18, Adam9, Ncapd2,
Thumpd2, Cdca2, Mis18bp1, Cmtm4, Col9a3, Etfdh, Dpp6, Arhgap12, Itga8, Spon1, Hmmr, Brinp2, Bend4, St8sia3, Papss1, Ppp2r2b, Fam13a, Lum, Wnt7a, Kcnk1, Cxadr, Hip1r, Gpr45, Nt5e, Ehd3,
Neto2, Caprin2, Scfd2, Bgn, Rap1gap, Kcnk10, Bfsp2, Bcas1, Dock10, Opcml, Pcdha10, Calcrl, Grm5, Pcdh9, Wnk3, Pou3f3, Crtac1, Sox10, Pid1, Evi2, Zcchc3, Kcnd2, Tmem100, Sox2, Erbb3,
Scn1a, Zfp57, Ank3, Nrg1, Pkia, Slitrk4, Vcan, Scg5, Samd14, Rhobtb3, Ccnb2, Nptx2, Cpa4, Glrb, Ppp1r16b, Hsph1, Rrm2, Dbi, Gabrb2, Mapk7, Lrch2, Slc4a8, Tgfa, Trim67, Etv1,
Slitrk2, Plaat1, Snx25, Dnm3, Lrp4, Apod, Fam3c, Kiz, Adamts3, Scml2, Uhrf1, Ube2c, Sema5b, Pxylp1, Sox6, Tmem132b, Fpgt, Nkx2-2, Fbxo7, Rnf180, Grid1, Tmeff2, Mcm6, Sema5a, Tnfaip6,
Ubxn2b, Dbx2, Mboat2, Lhfpl3, Maml2, Fxyd6, C1ql2, Tacc3, Bmp4, Srsf12, Rasgrf1, Setbp1, Pcdh20, Cdca8, Scin, Sh3d19, Fat1, Cntn5, Syt11, Rbpjl, Snap91, B3gnt7, Gria2, Matn2, Cdh18,
Lrrtm4, Olig2, Abtb2, Kcnj16, Mdga2, Atpsckmt, Slitrk3, Wscd1, Dcbld1, Fam114a1, Itih2, Tex9, Fam89a, Aph1b, Rhpn1, Gabra3, Nap1l2, Grin3a, Exo1, Plat, Lsamp, Fam110b, Top2a, Adcy5, Cyp1b1,
Il1rapl1, Itih5, Ppp1r26, S100b, Arhgap20, Slc22a6, Ptpn5, Mpdz, Dlgap5, Nfatc2, Efemp1, Cenpi, Robo1, Ntn4, Ralyl, Pimreg, Afg1l, Fads6, Pcdh11x, Slitrk5, Vstm2b, Qpct, Kank1, Rufy3, Znhit6,
Cdkn2c, Cnn3, Snx27, Ss18, Zswim5, Racgap1, Nnat, E2f8, Armh4, Chga, Ampd3, Vegfa, Tpx2, Creb5, Grik4, Sox21, Lrrc7, Galnt13, Sox11, Lrrn3, Cttnbp2, Oprl1, Gpr155, Cdc7, Tspan12,
Bace1, Kif14, Pnlip, Zfp37, Tmem144, Dab1, Marchf1, Eya1, Angptl1, Phldb1, Zmat3, Col1a1, Frmd5, Myef2l, Pclaf, Cdc20, Pgap4, Cipc, Unc79, Prr11, Ppfibp1, Cep128, Nup107, Cenpn, Adamts20,
Tafa4, Bcan, Add2, Arhgap33, Nap1l5, Pter, Nlgn3, Mapk8ip2, Itga9, Galnt10, Gpt2, Lnx1, Rtkn, Neto1, Ptprf, Tdrd7, Evi5l, Tafa2, Mmgt1, Tbx18, Spry4, C1galt1, Etv5, Maneal, Sdr42e1,
Npas3, Mro, Me3, Dlgap1, Nfasc, Kcnma1, Slc22a3, Pdzrn4, Slpi, Pcdh10, Olfm2, Dio2, Gpm6a, Rgcc, Col15a1, Lrp11, Atcay, Kif20a, Mpped2, Tmem63c, Nrxn2, Unc13c, Nmnat2, Gpld1, Smarcd1,
Golm2, Ccdc14, Scel, Kif23, Trim32, Cntn1, Lrp2bp, Prtg, Grid2, Col3a1, Ust, S1pr2, Timp4, Vsig10, Dll3, Gsn, Col11a1, Cdr2l, Adamtsl3, Taf9b, Ntng1, Zbtb26, Flrt2, Prr36, Pogk,
Melk, Dcc, Gjb1, Gng4, Pcdh15, Lrrtm1, Kcnip3, Gpr137c, Fut9, Kif11, H2az2, Hunk, Akap5, Spry2, Nrg3, Cdca3, Fgf12, Syt6, Arhgap19, Slc6a13, Clvs2, Luzp2, Adm, Cadm2, Serpind1,
Rcn1, Adamts5, Cmtm5, Nalcn, Htra3, Pcdhb15, Vipr2, Nkain4, Col1a2, Dhrs13, Alcam, Il18, Ncam2, Pmel, Afap1l2, Col11a2, Calhm5, Phlpp2, Ckap2, Gab3, Tram1l1, Jazf1, Cmbl, Myo5a, Tox,
Ncmap, Tmem231, Ankrd6, Gab1, Cdh20, Fignl1, Kif18a, Tbc1d5, Cacng4, Dpy19l3, Chst11, Nrxn1, Kcnd3, Dner, Lpar1, Mdk, S100a1, Rprm, Lrrc4, Bex6, Omg, Dock9, Plxna3, Kat2b, Cdh10,
Mmd2, Serinc5, Abcg1, Tspan3, Aldh1b1, Ppfia2, Pcyt1b, Kif2c, Slitrk6, Myt1, Gas2l3, Antxr1, Marcksl1, Tmem131l, Tmem156, Caly, Ccnb1, B9d1, Cimap1d, Slc41a2, Prkg2, Tmem132d, Abcb4, P2ry12, Hapln1,
Ntrk3, Pgap1, Dcaf12l1, Slc4a10, Emid1, Ncapg, Mybl1, Bmp7, Cd9, Postn, Spp1, Fanci, Meis1, Kcnh8, Megf11, Dcx, Dmd, Lrrtm2, Nckap5, Ccser1, Shisal1, Slc1a3, Snx1, Nrcam, C1qtnf6,
Ckap2l, Ndc80, Ptprz1, Sorcs3, Pou3f1, Mb21d2, Aldh1l2, Asrgl1, Nectin3, Atp10b, Plpp4, Cntn4, Tacc2, Shisa9, Cacnb4, Frmd7, Dnph1, Ttk, Rad54l, Slc25a15, B3gat2, Cask, Mki67, Cenpf, Unc5c,
Slitrk1, Slc22a23, Erbb4, Gpc5, Dleu7, Acan, Map2, Enpp1, Lpl, Cep41, Arhgap24, Tmeff1, Gad1, Pdgfrl, Rasgef1b, Troap, Lhfpl4, Flrt1, Cux2, Fig4, Traf4, Tnr, Mastl, Sdc3, Cip2a,
Plp1, Tafa5, Sema3e, Pcolce2, Ntn1, Sgcz, Ccdc18, Kcnj10, Abhd17b, Atp9a, Ugdh, Zcchc24, Agpat5, Arhgef10, Col26a1, Cenpe, Cobl, Cdk1, Lima1, Xkr6, Pcdhb4, Tmem108, Chl1, Pcdha11, Ncald,
Nav3, Ddr1, Tafa1, Hip1, Loxl3, Pstpip2, Cdc25c, Gria3, Cdh19, Aspm, Gpsm2, Ect2, Ctnna2, Lgr5, Txndc16, Caskin1, Psat1, Nell2, Ercc4, Gabrb3, Gltp, Ctnnd2, Mtmr10, Snx22, Ptprn,
Pcyox1l, Magi2, Ptpdc1, Cadps, Shc4, Tmem255b, Pllp, Bmp6, Lrrn1, Cdc6, Astn1, Srpx2, Gal3st1, Lingo3, Dscam, Nxph1, Dpysl3, Prss23, Cys1, Tmem255a, Hepacam, Kcnip1, Purg, Fer1l5, Sstr1,
Fchsd2, Fgf14, Pacsin3, Csmd1, Minar2, Spats2l, Sntg1, Tmem163, Cpap, Sh3rf3, Elovl6, Itgb8, Shc2, Ptpn4, Smoc1, Spsb4, Serpine2, Tmem178b, S100a3, Xylt1, Mex3c, Chadl, Afap1, Anks1b, Spc24

Gene list: Top OPC-enriched Genes In Humans And Mice PMID29892006
Study: PMID:29892006
